MGS810 Murine age1wk gastroc Tfr1 KO v WT GSE68675
Mus musculus, Enrichr library SysMyo Muscle Gene Sets

Study: GSE68675
Set type: genes differentially expressed in disease samples or models against controls
Resource: http://sys-myo.rhcloud.com/

Down-regulated or lower (117):
Pter, Ociad2, Prkdc, Slc35b1, Vegfd, Clcnka, Mrpl36, Plaat1, Ky, Rsph10b, Ak1, Dhrs7c, Cfap52, Tst, Rexo2, Lrp11, Cacna2d3, Eef1a2, Sypl2, Stard4, Phkg1, Pik3r3, Capn3, Scin, Tmed9,
Eml2, Pola2, Casq1, Cryba4, Ap1s2, Rpp40, Srf, Ccdc69, Cntnap2, Frzb, Fam131a, Pgam2, As3mt, Srpra, Krt222, Ampd1, Tuba4a, Acsl6, Lhpp, Ppa1, H3c15, Plcd4, Lacc1, Sh3bgr, Tmod4,
Tstd3, Heatr5a, Slc17a7, Tmem37, Lrtm1, Pla2g4e, Xdh, Aimp2, Pkia, Pak1, Ivd, Lrrfip2, Dipk1a, Grb14, Sec13, Mlf1, Rex1bd, Zp2, Ddc, Pno1, Pcca, Tnfrsf21, Myl3, Myl9, Ntmt2,
Blm, Mchr1, Cysltr1, Tpd52l1, Hlcs, Eif4e, Gart, Cstad, 2310030G06Rik, Aamdc, Fry, Rtkn2, Snhg26, Sgcb, Mthfd1, Sap30, Aldh1a7, Alg3, Clu, Prkag3, Cndp2, Efcab6, Tpm2, Gadl1, Ube2n,
Tecr, Qng1, Gale, Pole2, Klhl23, Abcb8, Rnf128, Oma1, Tdrp, Cse1l, Ocel1, Nutf2, Ccl9, Rspo3, Phka1, Glrx, Ptx3
